# Striatum RNA M2 Module (Blue) PMID26900923

Organism: Mus musculus
Source: Enrichr library HDSigDB Mouse 2021
Set type: gene signatures collected for Huntington's disease research
Resource: https://www.hdinhd.org/

Genes (1701):
Oprd1, Prss41, Clptm1, Pwwp2b, Septin11, Krtcap3, Slco2b1, Bnipl, Lrrc61, Gucy1a1, Exosc10, Dpy19l3, Svil, Cd55, Sbk1, Cfp, Mctp1, Atg13, Ccng2, Fam234b, Usp21, Gamt, Kcnt1, Mybl2, Pnpla1,
Rnf144a, Sytl5, Zbtb17, Pcif1, Upf1, Napa, Synpo, Ube2g2, Chmp1b, Tpp1, Mafa, Ctdsp2, Lingo3, Gnpat, Slc7a4, Kcnb1, Maf, Msh5, St3gal5, Hspb8, Sntg2, Jph1, Tnfrsf19, Ccnk, Myo5c,
Brk1, Acrbp, Snca, Smap2, Pld5, Nat14, Rnf145, Ldah, Adat1, Lpar2, Sfi1, Ass1, Pkhd1l1, Pou6f1, Alg1, Rasgef1a, Top3b, Derl3, Vps26b, Piwil2, Slc41a1, Cry2, Iqgap3, Ifi30, Gzmm,
Tspan7, Slx1b, Zbed3, Wfs1, Pja2, Kcnh5, Cfap300, Rfwd3, Traf5, Jcad, Farp2, Ccn1, Tpm1, Spg21, Ppp3ca, Has3, Kremen1, Fmnl1, Arrdc4, Mprip, Mhrt, Cnnm1, Mycn, Ehbp1l1, Nek2,
Pip4k2b, Asb2, Scmh1, Ccnd2, Erbin, Ppp1r12c, Snn, Pthlh, Gba2, Myo5b, Ahcyl1, Adgrb1, Ttll3, Ccr6, Strn4, Clspn, Spcs3, Prkcg, Zfp1, Ppp4r4, Elavl1, Dhx32, Nrg4, Celf3, Dlgap2,
Tmem121b, Htr6, Senp2, Mbd4, Dusp13, Pitpnm2, Ankk1, Dab1, Tmem132a, Fam110b, Tbc1d2b, Fgf11, Ankrd63, Ntsr2, Gpx6, Papss2, Kat2a, Parp6, Sprr1a, Slmap, Osbp2, Slc9a1, Tmem50b, Clk4, Sorcs3,
Rnf169, Srpk1, Gabpb1, Arhgap20, Sdr9c7, Insyn1, Pde2a, Rasl10b, Bahd1, Angel2, Foxr2, Gpr139, Dctn3, Osbpl8, Odf4, Malat1, Rps6kl1, Slc27a5, Tbc1d20, Sh3rf2, Gpr12, Dab2ip, Tdrd7, Cspg5, Zbtb8a,
Hpca, Rfng, Msra, Tfr2, Igsf9b, Nedd4l, Hmgcl, Camk2a, Gpr6, Zdhhc18, Fgf16, Lrrc1, Wdr54, Itpka, Snw1, Ctdnep1, Glcci1, Fkbp2, Rps6ka4, Phactr1, Nr1d1, Bcl11b, Plk5, Ephx1, Mas1,
Trit1, Ampd2, Cdk4, Tmem109, Tlnrd1, Zmynd8, Dmtf1, Ccdc88c, Rasd2, Prox2, Neu2, Mzf1, Mapk1, Calm3, Rbm34, Tmod1, Man2a2, Rem2, Inhba, Gatad1, Igsf11, Rasgrp1, Cacna1e, Ccdc92b, Gnb5,
Akap5, Arr3, Bag5, Cyld, Mapk8ip1, Gtf2ird1, Rfc5, Rnf44, Ramp1, Slc23a3, Ivns1abp, Nod2, Tomm20, Msmo1, Blvrb, Ccdc149, Abhd2, Itga11, Srsf7, Kctd3, Ccdc191, Jsrp1, Raly, Slc68a1, Arhgef9,
Mllt1, Auts2, Bap1, Heatr6, Zbtb46, Tmem191, Spata21, Trappc12, Plpp3, Mrtfa, Cnnm4, Cinp, Zbtb48, Cystm1, Sez6, Ski, Trim9, Srms, Foxg1, Hirip3, Eps15l1, Gtf2h3, Emcn, Plekhg5, Tyro3,
Tmem38a, Fastk, Gpsm1, Gnao1, Actn1, Vps52, Esam, Foxp1, Tacr1, Nrg2, Pde1b, Zfp36l1, Trmt61a, Zbtb10, Abcc6, Grid1, Arrb1, Ebag9, Zbtb49, Rilpl1, Lgals6, Cdh9, Plxnd1, Dio2, Ier5l,
Nphs1, Colgalt1, Rfx1, Gnl1, Cntnap1, Ccdc88b, Fam184b, Stox1, Mettl24, Pik3r4, Tmem200b, Ube4b, Hace1, Pou3f3, Sdcbp2, Rad54b, Ppfia4, Arl4d, Myh7b, Mllt6, Zp1, Fig4, Slc9a5, Oxgr1, Socs2,
Gps1, Cdhr1, Rerg, St6galnac2, Ifitm1, Mmd2, Rpl3l, Recql5, Fst, Slc4a11, Stk32c, Bcar3, Arap3, Tent2, Slc30a2, Th, Entpd6, Fam117a, Gphn, Mcrs1, Pgrmc2, Cyp27b1, Myo3b, Pcp4, Ints7,
Il2rb, Tlk1, Wnt8b, Acta1, Itgb1bp1, Mast3, Slc22a3, Slc25a25, Crym, Mir212, Scn4b, Rgs4, Cfb, Enpp5, Pop5, Nudt3, Sdcbp, Rab35, Fxyd5, Me2, Baalc, Arpc2, Abcc10, Shfl, Prkci,
Ppp2r5a, Ell, Cpsf3, Amh, Srf, St8sia2, Arhgef15, Ssbp3, Cdh4, Creg2, Mcf2l, Ciao3, B4gat1, Foxn2, Gpm6b, Id4, Rph3al, Kcnip2, Masp2, Dazl, Ttyh1, Amz1, Synpr, Efnb2, Ppp1r9a,
Rgs14, Ap2b1, Ppp1r37, Them6, Chgb, Ppp1r15a, Arid3b, Lrrc3b, Foxo1, Arhgap10, Prrt3, Slc24a4, Shcbp1l, Tmprss4, Rhot2, Ulk3, Spmap2, Map3k12, Tigd3, H2az2, Dcaf11, Daglb, Pfdn2, Adamts18, Lpcat4,
Slc37a4, Usp2, Caln1, Slc16a6, Plk2, Kcnj2, Dlx6, Ndfip2, Bccip, Htt, Mettl17, Tle6, Arfrp1, Cops7b, Sh3bgrl3, Cttnbp2, Gsk3b, Swap70, Dtnb, Trim46, Thg1l, Sfn, Acox1, Nphp4, Cox4i2,
Pttg1ip, Ing4, Gatb, Akt2, Sort1, Loxl1, Zfyve28, Dipk1a, Slc47a1, Ncan, Pdia2, Glce, Ubqln4, Sbno1, Nup35, U2af2, Pias1, Rcn1, Nol4l, Ddost, Cep63, Grik5, Pitpnb, Piwil4, Tbc1d2,
Mdga2, Hbegf, Arl9, Bop1, Tagln, Porcn, Fzd3, Glul, Gnptg, Rap1gap, Serpina9, Fam171a1, Camk2b, Gpr88, Fam78a, Ilf3, Wdr13, Nptn, Cyp2r1, Dnpep, Ankrd13b, Fibcd1, Kctd17, P4ha1, Nfx1,
Spock3, Gpr55, Sstr5, Sgk3, Tppp, Dbp, Atf6, Rabl6, Sfxn1, Kdm3a, Pard6g, Scn2b, Chat, Cdc34, Ace, Pacs1, Ppp1cc, Bcs1l, Rgs11, Pptc7, Ptms, Taf1c, Egr1, Ccl25, Sipa1l1,
Ptgis, C2cd2l, Gfy, Znrf1, Plk1, Tcf7, Tiam2, Tpm2, Kcnk2, Pla2g12a, Pop1, Ap1s1, B3gnt2, Il10ra, Atp8b2, Pxylp1, Dguok, Otud7a, Insl6, Ypel2, Scrn1, Ddit4l, Tgfa, Brwd1, Fn3k,
Cyfip2, Ralgapa2, Lrrc40, Ccnyl1, Zglp1, Nr4a1, Nudt18, Camk2n1, Fkbp8, Cnksr2, Vrk1, Fam222a, Icam5, Mgat1, Acap3, Mxd1, Hps1, Plcb1, Baiap2l2, Ptk2b, Ccm2, Dll1, Trim11, Rasl11b, Ppp1r1a,
Ubtf, Frmd7, Rnf112, Nub1, Btbd19, Rarg, Ciart, Il17rc, Oaz3, Smad3, Dcaf13, Chst15, Nup88, Pdxk, Tspyl5, Thap1, Sack1d, Fancb, Nampt, Adgrl1, Actr3b, Lrrc32, Eps8l3, Ttc8, Abi2,
Gemin8, Timm44, Abcc1, Rundc1, Ptges3l, Dgkb, Sirt7, Sowaha, Slc7a2, Tbce, Pdzd2, Ndel1, Abcg1, Gucd1, Phyhip, Snph, Pde8b, Cdk2ap1rt, Dnajc2, Nexn, Ap1ar, Pgr, Trat1, Rgs2, Cap2,
Dmkn, Rilpl2, Pitpnm3, Emp2, Acy1, Gpr155, Itm2c, Gpcpd1, Adcy3, Lta4h, Gsg1l, Lyrm7, Noxred1, Prx, Syne4, Kcnh3, Smurf1, Stac3, Stard8, Tmem47, Acvr1, Ippk, Dhrs3, Gria3, Rnf185,
Nhsl2, Igfbp6, Pde7b, Tacc1, Ppp2r2a, Nab2, Strn, Brms1, Ajap1, Kdm4b, Csf1r, Rasl10a, Necab1, Mocos, Cdc25b, Sema5b, Fcrla, Pcp4l1, Plekhn1, Mbtps1, Trank1, Sec14l3, Dlgap3, Tmem120b, Ube2i,
Pard3, Mchr1, Tmem269, Dusp12, Smg9, Kalrn, Gas7, Pwwp2a, Grm5, Cplx2, Pars2, Tspyl2, Zmynd10, Cdc42bpg, Adgrb2, Mybpc3, Slc25a33, Sorcs2, Rgs7bp, Pdzd4, Plxna2, Tbc1d30, Iqub, Pdia5, Gripap1,
Slc39a2, Neto1, Taf4, Rnft2, Ryr3, Thsd4, Akap1, Cebpa, Drc11l, Get1, Glp2r, Sorbs2, Batf3, Prodh, Nit2, Tgfbr3l, Ppp6r1, Dok3, Pgam2, Per3, Map2k7, Jph4, Il20ra, Bora, Ctnna1,
Cyren, Ubl3, Gpr158, Erlin1, Yap1, Plvap, Hebp1, Epop, Papln, Kcnab1, Glrx2, Tfdp1, Nckap1l, Tmem94, Ppm1f, Npas2, Tut1, Dynll1, C1qtnf12, Meis2, Tbc1d10c, Dnai4, Prmt8, Ikzf3, Fads1,
Cnppd1, Fgfr1op2, Gpr26, Sbds, Pgm1, Miip, Stc1, Plekha6, Ppargc1b, Col20a1, Cntn5, Nupr1, Egfl8, Tmem114, Mmp17, Dock4, Khsrp, Tns1, Avpr2, Peli2, Adra2c, Ppp3r1, Hnrnpa1, Rxrg, Sh3pxd2a,
Mtx1, Slc1a3, Inf2, Znfx1, Pth2, Cyp8b1, Mras, Slc6a6, Jade2, Acvr1c, Mtcl1, Septin7, Klhl2, Sesn1, Nars2, Ifrd2, Ddn, Itpr1, Dazap2, Nedd9, Kcnd2, Rnf8, Srpx, Arhgef2, Cpa4,
Slk, S100a3, Mmp21, Mpped2, Dok4, Chmp3, Dglucy, Cdc42ep3, Rasgef1b, Rasgrp2, Cabp4, Ntrk3, Kcnj14, Crabp2, Ppm1d, Ubp1, Pdpk1, Arl3, Nlgn1, Zfpm1, B4galt2, Gtf3c1, Guca1b, Mta2, Mir208b,
Trmt9b, Chst4, Ece1, Glis1, Epha8, Atp6v1c2, Pkhd1, Cbx6, Coch, Adora2a, Kif5c, Fancd2, Ap1g2, Rras, Pcmtd1, Grm3, Ralgps2, Grik2, Junb, Dnajc7, Actl6b, Nolc1, Galnt12, Dock3, Adam22,
Plekhg4, Cldn15, Myo7b, Nin, Tle1, Mgat5b, Vipr1, Bsph1, Vps16, Lmo7, Thbs3, Prkcz, Casp6, Cdk3, Fance, Cacna1h, Shisa7, Scarb1, S1pr1, Eftud2, Orc4, Nsmaf, Spry2, Xkrx, Hipk4,
Prkd1, Bcr, Rbbp7, Prrt2, Ckb, Lrrk2, Tesc, Rps6ka2, Rarb, Lat, Pld2, Golm1, Serpinf2, Vwa7, Ric8b, Kcnq5, Rcan1, Dpf1, Syt12, Wnk4, Rrp1b, Tmc4, N4bp3, Gtpbp1, Smarcd3,
Arl15, Gar1, Slc25a23, Ttc4, Camk1d, Cacna2d3, Mn1, Hic2, Whr1, Mink1, Ttll11, Gpd1, Ebna1bp2, Csnk1g1, Hemk1, Fstl3, Irf8, Otub2, Kit, Smg5, Ercc1, Rbfox3, Mtmr12, Uts2, Rbck1,
Niban3, Mpzl3, Ttyh3, Inka2, Ubxn11, Sohlh1, Agap2, Fpr-rs7, Nnt, Upb1, Otulinl, Tafa5, Dnajc8, Naa40, Htr1d, P2rx6, Gldc, Syt6, Dkc1, Cutc, Gas2l2, Ypel5, Dkk3, Rapgef2, Smarcc1,
Spata2l, Kcna5, Proz, Ppp1r9b, Ier5, Cpne5, Nrarp, Tef, Gabrd, Gipc2, Prkcb, Rfx2, Bmp2, Bbs2, Cacnb1, Chrnb1, Naxd, Sik1, Gnb2, Fam163b, Znrf3, Cacnb2, Acbd4, Numb, Dusp19,
Jup, Camkv, Phf24, Pxdn, Itpa, S1pr2, Slc38a8, Adgrl4, Zmym3, Nsg1, Ptk7, Slitrk2, Sec14l2, Sipa1l3, Immp2l, Gpat2, Mapkapk3, Ppp1r1b, Dbn1, Ndufs3, Slc39a5, Igsf21, Ptch2, Rgs20, Ppp1r7,
Slc35d3, Hmgn1, Neto2, Egr2, Gmpr, Josd1, Socs5, Tusc3, Arglu1, Rabggta, S100a10, Slc8a3, Nanos1, Ffar3, Srm, Vtcn1, Mir337, Amt, Ssbp4, Abcc4, Map3k11, Srrt, Cx3cl1, Pcdhb16, Atp2b1,
Cdk17, Dusp7, Rin1, Camk4, Clip4, Myo18a, Npl, Atoh8, Srebf2, Ssc5d, Krabd3, Gmeb1, Sec14l1, Crispld1, Scube3, Tom1l1, Zswim5, Adam23, Zswim6, Tcaf1, Pik3c2b, Calm2, Pfkp, Igfbp4, Mllt10,
Dtx3, Gpr61, Il34, Fnbp1l, Shisa9, Socs7, Zbtb12, Oscar, Fam131a, Ankrd35, Rgs9, Dgkz, Dusp6, Nap1l1, Lrp4, Tnfrsf25, Marveld3, Ror1, Zcwpw1, Kyat3, Arc, Map6d1, Ano2, Hdac11, Fbxl16,
Pex12, Kcnh4, Slc26a5, Cyp46a1, Clec12b, Xrra1, Dach1, Slc4a4, Sgsm2, Odc1, Rilp, Camk1g, Cst6, Nsun2, Sertad1, Arhgef4, Slco1c1, Add1, Prex1, Plppr4, Usp5, Smarcd1, Cep126, Tmem231, Gfus,
Celf1, Eml5, Trip6, Gga3, Nr2e1, Ext2, Dlg2, Speg, Arhgap32, Slc16a8, Msl1, Elk1, Cep128, Hras, Dnmt3a, Gemin4, Adgra2, Cdk5r2, Diras2, Cacnb3, Nus1, Nrgn, Mnmip1, Shc2, Dusp18,
Mbd6, Dcaf6, Shb, Rgs12, Gfm2, Ppp4r1, Ube2q2, Kcnj11, Pin1rt1, Sh3bp1, Asb11, Trib3, Ctnnd2, Ccdc106, Cacng3, Pla2g4b, Nomo1, Gli3, Cd6, Wscd2, Fbln5, Tmem138, Kash5, Tuba4a, Dhx35,
Crip2, Sorbs1, Rnf149, Ptrhd1, Sun2, Slc8a2, Txnl4b, Rundc3a, Rnf7, Cxadr, Insl5, Trpc6, Hrk, Gabbr1, Snx25, Asphd2, Atl2, Pofut4, Actn2, Ddah1, Adamts3, Dgat2l6, Mrc2, Unc13a, Gtf2h2,
Otulin, Rpusd1, Fhod1, Gsdme, Atp1a1, Akap9, Pknox2, Thsd7a, Ccno, Gng7, Pbx2, Tpo, Kcnb2, Fcho1, Dhdh, Kbtbd11, Dusp14, Crocc, Ano8, Abcb9, Tmem14a, Wsb2, Mdk, Mppe1, Galnt14,
Slc30a1, Slc35b4, Ptcd1, Elmod1, Syt16, Ccnf, Slc28a1, Sfxn3, Dclk3, Slc1a5, Caly, Degs2, Akap8l, Cdk19, Fgf3, Dusp1, Ryr1, Tctn1, Chrna7, Rgs10, Mbd2, Dzip1l, Gigyf1, Phc2, Mfge8,
Mmaa, Pcdhga6, Erf, Septin5, Tmem143, Wipf3, Wfikkn1, Atxn1, Impg1, Calm1, Cxxc1, Wnt7a, U2af1l4, Lmtk2, Fpr1, Vat1l, Slc27a3, Cabp1, Actg1, Rbfox1, Kctd11, Cdk10, Myt1l, Rab40c, Sntb2,
Shf, Trim72, Mlf2, Cdcp1, Vps37b, Spata13, Myo1a, Bmp6, Clec12a, Gask1b, Erich1, Atxn7l2, Bank1, Agpat1, Cbr3, Hrh3, Lrrc26, Man1c1, Acly, Eno2, Fam241a, Scrg1, Rps6ka5, Kctd16, Igsf9,
Tpst1, Chrdl2, Sbk3, Rce1, Aoc2, Adam12, Rmnd5b, Nxn, Extl1, Penk, Ppa2, Grin3b, Spint1, Dvl2, Grin1, Msantd1, Prdx6, Abhd14a, Pou3f1, Dnmbp, Syt10, Git1, Ido1, Arhgef17, Itga9,
Mslnl, Prkch, Dnase1l2, Iqsec2, Krt9, Clcn2, Celf5, Inppl1, Adam1a, Tnfaip8l1, Pard6b, Ovca2, Csad, Rnf166, Ankrd33b, Inpp4a, Nlrp10, Mei1, Bnip3, Atp2b2, Uxs1, Poldip3, Ptk6, Epb41, Nckap1,
Rnf207, Egr3, Slc9a2, Homer1, Nhp2, Mbtd1, Cnbp, Pan2, Camkk1, Tmem131l, Ephx2, Odad3, Cipc, Mkrn1, Patz1, Entpd1, Sycp2, Hsp90b1, Mttp, Aff3, Pank2, Myo1b, Irak2, Armc9, Psd,
Rragd, Gcnt2, Sbsn, Agfg2, Ankrd22, Fgf14, Tmem116, Tars2, Esyt3, Ppp1r16b, Ampd3, Ring1, Tmem44, Rxrb, Prkce, Crybg3, Plcxd1, Actn4, Srsf9, Senp3, C2cd4c, Gnal, Sh2d5, Myh7, Egr4,
Ints6l, Ano3, Slit3, Ttl, Ttc9, Vrtn, Abl2, Tmprss9, Me3, Tsc1, Cdk8, Rspo1, Zeb1, Vsig2, Etnk1, Abi1, Igf2bp2, Epyc, Lyrm4, Ilrun, Rasgrp4, Arf3, Hacd2, Rasgef1c, Ptpn12,
Pradc1, Fgf17, Crtc1, Clu, Drd1, Spns1, Cdc40, Bbs9, Cd72, Mbnl2, Pipox, P3h1, Cacng1, Donson, Mpp3, Slc35f3, Rpl31, Klf16, Riox1, Pml, Ccdc28b, Ajm1, P3h3, Eepd1, Ccdc187,
Flrt3, Map3k14, Iqgap2, Retreg2, Ddx11, Acat2, Marchf4, Krt10, Nlrx1, Dkk2, Pip5k1a, Prima1, Ctdspl, Robo3, Tnfrsf4, Col11a2, Ap5s1, Scamp1, Ttc22, Htr4, Cnr1, Ppp1r2, Hpcal4, Frat2, Ptpn5,
Pknox1, Ncdn, Letmd1, Cacng4, Prss33, Atg9a, Chrm4, Melk, Isyna1, Bmp7, Cntnap3, Actr3, Ptp4a2, Stk26, S100pbp, Sh3gl3, Cracdl, Chst1, Arid3c, Nox1, Tamalin, Npas4, Med17, Atad2, Kcna4,
Tmem263, Ahnak, Mcfd2, Mis18a, Ddx55, Mark2, Tpst2, Lrrc10b, Hecw2, Smyd5, Celf2, Klhl21, Htr1b, Camkk2, Scara3, Tmprss6, Gpr83, Samd1, Map3k3, Mtch1, Cfap20, Kazn, Kank3, Dph1, Emc3,
Ablim2, Arhgap33, Drd5, Cap1, Efna3, Dlg4, B9d2, Jph3, Itga5, Baiap2, Ndrg4, Perm1, Tmem132b, Ptpmt1, Mdfic2, Kcns2, Igbp1, Per1, Aktip, Radil, St3gal2, Cwc22rt1, Gp1bb, Usp28, Rngtt,
Dek, Cited4, Pgbd5, Fam76a, Nfatc2, Stim2, Cdkn1a, Traip, Pcsk9, Cdk9, Anks1b, Abi3bp, Maco1, Chrm1, Ctxn1, Pde1c, Pde10a, Rab15, Rhobtb2, Adck2, Pak6, Stard10, Gmeb2, Rtl1, Arpp21,
Kcnk1, Mknk2, Gstm2, Lama3, Drd2, Hmbs, Klf9, Ngef, Limch1, Celsr1, Tead3, Emc7, Dgat2, Kctd1, Adam1b, Mtpn, Limd2, Cd4, St8sia3, Phactr3, Arhgap40, Gzf1, Gpr52, Slc29a1, Zdhhc13,
Mov10, Espn, Tpcn1, Tbc1d8, Ism1, Setd1a, Ice1, Atp1b3, Uvrag, Plekha5, Atg14, Ppp1ca, Erc2, Alcam, Hvcn1, Tm6sf2, Stk32a, Fam131b, Pmepa1, Calb1, Lsm14b, Rcc2, Pdyn, Kcnj4, Smpd3,
Baz1a, Gxylt2, Aoah, Jag1, Spem1, Syne1, Vti1b, Ldb1, Csnk1g2, Ubr7, Erbb2, Chd4, Selenoi, Slc5a7, Rnf150, Kif17, Cish, Slc17a8, Shkbp1, Kirrel3, Mgat4b, Cpne2, Coro2b, Rnf103, Cebpz,
Epha7, Fblim1, Arpp19, Rfx4, Epor, Fpgt, Bnip5, Pkig, Slc1a2, Chsy3, Nmrk2, Mcmdc2, Arhgap18, Shisa2, C4b, Acvrl1, Slc22a23, Arhgap27, Sik3, Ptpn7, Rab40b, Sfxn4, Tmem201, Fbf1, Cnst,
Pced1b, Rnf34, Mapk4, Oaf, Abcc12, Mpz, Pcsk2, Rab36, Fndc9, Phex, Calcoco1, Arhgef39, Plcb2, Xkr8, Pianp, Inpp5f, Srrm1, Ccdc80, Slc25a34, B3galt1, Tmc8, Gga2, Ap4m1, Kcnip3, Hey1,
Cbx7, Elapor1, Pcmtd2, Lmo2, Jakmip1, Kcnq2, Lin7b, Lamb3, Pld3, Arg2, Nrn1l, Nmnat3, Cdk5r1, Necab2, Dclk1, Ppp2r5d, Epb41l1, Nucb2, Plb1, Rbp4, Mcm3ap, Ppp2r2c, Rhbdl3, Gpr146, Chn1,
Adcy5

Study: PMID:26900923
